# CPC014 HA1E 6H-BRD-K22630935-10.0

Organism: Homo sapiens
Source: Enrichr library LINCS L1000 Chem Pert
Set type: genes differentially expressed after treatment with a drug or compound
Resource: https://clue.io/

Up-regulated or higher (35):
ADRA1A, ANAPC5, ARAP2, ARHGAP32, ARHGAP33, ARPP19, ATP6V0A1, BCLAF1, CDKL3, CHD3, CXCR4, DKFZP434A062, DSP, EIF5A, ELK4, FAM149B1, FBXO9, HBB, HS3ST3A1, IFT122, IL13RA1, IL16, ITFG2, ITGA2, JMJD7,
KATNA1, KCNF1, KIAA0319L, NR0B1, NR0B2, NR4A2, TBC1D1, TIMP3, ZNF821, ZNF83

Down-regulated or lower (37):
ABCA5, ABCG1, ACOX1, ADRA2A, ANO10, AOX1, ATG9A, BAMBI, CBFA2T2, CCL5, CLDN14, CLUL1, COASY, CREB3L1, CXCR3, DEPDC1, DNPH1, DOCK6, DPM3, DPY19L2P2, EHMT1, EP300, EPAS1, HEBP1, HLF,
HLTF, ITCH, KNOP1, MTMR2, NALF2, NOP14-AS1, PPP2R3C, RHOA, RNPS1, TIMM9, TMEM109, TOP2A
